LJP005 MDAMB231 3H-radicicol-0.12
Homo sapiens, Enrichr library LINCS L1000 Chem Pert

Set type: genes differentially expressed after treatment with a drug or compound
Resource: https://clue.io/

Up-regulated or higher (35):
- IFI27 (interferon alpha inducible protein 27)
- KRT7 (keratin 7)
- BST2 (bone marrow stromal cell antigen 2)
- SERPINH1 (serpin family H member 1)
- SOX4 (SRY-box transcription factor 4)
- HSPA8 (heat shock protein family A (Hsp70) member 8)
- DNAJB1 (DnaJ heat shock protein family (Hsp40) member B1)
- CFB (complement factor B)
- PXDN (peroxidasin)
- BAG3 (BAG cochaperone 3)
- RPL38 (ribosomal protein L38)
- HSPA6 (heat shock protein family A (Hsp70) member 6)
- HSP90AA1 (heat shock protein 90 alpha family class A member 1)
- IGHM (immunoglobulin heavy constant mu)
- TSPYL5 (TSPY like 5)
- PNPLA4 (patatin like domain 4, phospholipase and triacylglycerol lipase)
- EFEMP1 (EGF-like fibulin extracellular matrix protein 1)
- LTBP2 (latent transforming growth factor beta binding protein 2)
- COL4A5 (collagen type IV alpha 5 chain)
- HSPD1 (heat shock protein family D (Hsp60) member 1)
- TES (testin LIM domain protein)
- RPS11 (ribosomal protein S11)
- XAF1 (XIAP associated factor 1)
- PIK3R1 (phosphoinositide-3-kinase regulatory subunit 1)
- HSPA1A (heat shock protein family A (Hsp70) member 1A)
- HOXA10 (homeobox A10)
- HSPH1 (heat shock protein family H (Hsp110) member 1)
- MECOM (MDS1 and EVI1 complex locus)
- ANXA3 (annexin A3)
- SYNGR3 (synaptogyrin 3)
- PIH1D1 (PIH1 domain containing 1)
- KRT18 (keratin 18)
- DNAJA1 (DnaJ heat shock protein family (Hsp40) member A1)
- HSP90AB1 (heat shock protein 90 alpha family class B member 1)
- TLR4 (toll like receptor 4)

Down-regulated or lower (44):
PTPRC, QPCT, SSBP2, KRT23, SPARCL1, GRB7, COL1A2, PLA2G2A, GRB14, PDLIM3, MAP7, MEF2C, S100A7, GALNT12, PCSK1, NTS, NRN1, TIPARP, SEPTIN10, TRDV3, HOPX, UCHL1, MFAP3L, CPE, SCGB2A1,
BEX1, IER3, HK2, SCGB1D2, NPTX2, MAFF, BMP2, CCL20, SLC16A6, DBI, CHI3L1, TMEM158, TRD, GPM6A, DUSP6, SNAP25, SCGB2A2, TUBB2A, IL1RN
